CPC006 PC3 6H-BRD-K73261812-10.0
Homo sapiens, Enrichr library LINCS L1000 Chem Pert

Set type: genes differentially expressed after treatment with a drug or compound
Resource: https://clue.io/

Up-regulated or higher (96):
ADAM10, ADAM28, ADCY2, ADH5, AK2, AKR1B1, ALDH3A2, AMDHD2, ANP32A, AOX1, AP2S1, APEH, APOE, ARHGAP28, ARHGEF17, ARID5A, ASMT, ASRGL1, ATP2B1, ATP2C1, ATP6V1D, C2CD5, CA14, CALU, CASP6,
CCL25, CD40, CDH3, CDHR1, CENPS, CEP72, CEP76, CLCN7, CLDN7, CLN5, COL8A2, CPD, CROCC, CYP2J2, CYP2W1, DBH, DCAF10, DIPK2B, DSC3, EI24, EMC7, EPOR, ERLIN1, ESR1, FAM149B1,
FBXL12, FBXO11, GJB3, GREM2, GRM5, HACL2, HECW1, HMGA2, HNF4A, HSD17B11, IFNA2, IGHA1, IL16, INHBE, ITGA4, JUN, KIF5C, LRPAP1, MAIP1, MFNG, MNAT1, NOS3, NOX4, NPRL3, NUDT7,
OR2B2, PAX4, PDS5A, PHKB, PLCE1, PLP1, PLS3, PLXNA1, PRCP, PTPRF, RAD50, RAP2A, RFPL2, RRAGA, SLC27A3, SNCA, SRC, TRIM13, UBE2C, UBQLN2, UNC93B1

Down-regulated or lower (41):
ADCY2 AFF1 ANKRA2 ARL3 ATG4B BABAM2 BBLN CALU CASP3 CENPC COPB2 CTNNA1 CYLD DCAF8 DDR1 DDX3X DUSP3 ELK1 EML3 EPHB1 GJB5 GP9 HADHA HFE HSPH1
ID4 IGHM ITGB4 KLHL21 KNG1 MAPKAPK2 MYO1F NUS1P3 PLSCR1 RECK SERPINA6 SERPINE1 SNTB2 TBX10 ZNF10 ZNF586
